KUC103903N
Homo sapiens, Enrichr library LINCS L1000 Chem Pert Consensus Sigs

Set type: genes differentially expressed after treatment with a drug or compound
Resource: https://maayanlab.cloud/sigcom-lincs/#/Download

Up-regulated or higher (247):
ADA ADORA2B AHNAK2 AKR1C1 AKR1C2 ALDH1A2 ALDH1A3 ALDH3A1 AMMECR1 ANXA3 ARPP19 ASS1 ATP2A2 AUTS2 BICD2 BPIFA1 BTG3 C3 CA11 CA12 CALM3 CAMKK2 CASP8 CCDC86 CD14
CD163 CDA CDC20 CDC25B CEMIP CFB CFI CHI3L1 CIAO3 CKM CKMT2 CLCA2 CLEC5A CLP1 CNN3 COL4A5 COL5A1 COL5A2 COL6A1 COL6A2 CRABP2 CSRP3 CST6 CUX1 CXCL8
DKK1 DLD DSC3 DSG3 EFEMP1 EFR3A EGFL6 EIF4G1 EMX2 EPHB2 EREG EXOSC7 EXT1 F3 FADS3 FBLN1 FBN2 FGFBP1 FGG FLOT1 FOLR1 FZD2 FZD7 G6PD GABRE
GABRP GAS6 GLUL GNAI1 GNAS GRK2 GSTP1 GTPBP8 HACD1 HDDC2 HMGB1 HOXA11 HOXB6 HP HPGD IFITM1 IFITM2 IFITM3 IGF2BP3 IGFBP4 IKZF1 IL13RA1 IL18 IPO13 JADE2
KDELR3 KIF20A KLF13 KLK10 KLK8 KRT15 KRT17 KRT19 KRT5 KRT6A LAMB1 LAMB3 LAMC1 LCN2 LMNB1 LMO4 LOX LPAR1 LRIG1 LRP8 LTF MAGEA3 MAGEA6 MAVS MB
MECOM MED24 MKNK1 MLF2 MLXIP MMP10 MRPL15 MRPL16 MSL1 MSLN MSRB2 MTUS1 MUC16 MYBPC1 MYL1 MYL2 MYOT MZB1 NAMPT NDUFV2 NMU NQO1 NRGN NUDT15 NUP62
NUP85 NUPR1 NXN PACSIN3 PAX5 PCLAF PCOLCE PDE4A PDHX PEG10 PEX11B PFKFB3 PFKM PFN2 PGGHG PI3 PITX1 PKM PLAAT4 PLAGL2 PLTP PMM2 POLR1C PRAME PRKCD
PTGER3 PTGIS PXDN RAB25 RAD51AP1 RAP2C RARRES1 RGCC RGS13 RGS20 S100A12 S100A14 S100A2 S100A7 S100A8 S100A9 SCEL SCGB1A1 SCGB2A1 SCNN1A SEMA3C SERPINA1 SERPINB3 SERPINB5 SERPINF1
SERPINH1 SFRP1 SIRT3 SLC12A8 SLC1A3 SLC2A1 SLC2A5 SLN SLPI SNCAIP SPR SPRED2 SPRR1B SPRY1 STAM STAP1 STUB1 SUCLA2 SV2B TBC1D16 TFAP2C TGFB1I1 TLE1 TMEM158 TMEM243
TNNC1 TNNT1 TNS3 TOP2A TPD52L1 TPM2 TPM3 TRAM1 TRIM16 TTN UBE3C USP25 VPS72 VSIG4 VSNL1 VTCN1 WFDC2 WT1 YBX3 YES1 ZFP36L2 ZNF395

Down-regulated or lower (243):
HMGN5, FAM117A, DCXR, JMJD6, PEG3, PITPNC1, NR4A1, GADD45B, CES3, CFH, LSM5, CYP3A4, ZEB2, BIRC3, FBP1, RASSF4, RBM3, DLK1, TUBA1A, INPP5F, EGR3, PRR11, FRZB, PCDH9, CYP3A5,
POLG2, ITM2C, APOLD1, PCSK1N, PPP2R5E, SLC16A4, MT1M, NAAA, SPAG9, HAUS2, AGR2, AKAP12, LSM7, ZNF160, GOLGA8H, DNAJC12, LIPG, COL9A3, FBXW12, CCT2, NKX2-2, TENT5A, STAG2, HSD17B2, CA2,
ALCAM, ZBTB20, ENO1, DIAPH2, PBX3, NAP1L3, ASCL1, TARP, MAF, NEU1, ARL4A, RAP2A, PTGER4, EFNB2, JUNB, PIPOX, RADX, DIP2A, CYBA, CCN2, TOX3, BHLHE41, AQP1, DAAM1, MSN,
NPY1R, RRAGC, CHMP4A, MSMB, GUCY1A1, TRIM36, WFDC1, ATP8B1, FHL1, NPTX2, TSPAN12, KLF6, TCF7, ABCC5, KLF10, ICAM2, SCG5, ABAT, ECM2, TMSB15A, RHOB, TM9SF3, ZDHHC11, HSBP1, PRKD1,
TSC22D1, VIM, TFF3, SMS, PPIP5K2, SPAG16, NCAM1, UGT2B15, CPE, NPIPB3, PSMD2, TCTA, COLEC11, BBX, FABP5, ZNF721, TGFA, LAMP5, SLC4A4, PTPRN2, ADD2, PRKACB, RGS1, MX1, SEMA6A,
ACP5, GALC, HES1, PROM1, DCLK1, ABCA5, CDH1, PDK4, DRC9, PBLD, CPVL, TFPI, PNMA1, OSBPL8, TSC22D2, NEFH, CCNE2, CGA, EHHADH, RNF128, INSM1, CORO1C, ID4, FGFR4, BEX1,
ENPP4, MYCN, ATP2B1, ATP5MC2, GEM, MCAM, LSP1, SEC61G, PWP1, LONP2, HEXB, HS3ST3A1, FOSB, DEGS1, TLR4, TMEM47, GPR183, IMPA1, SPARC, RUFY3, IFI6, TIMM17B, PGLS, JAM3, FGF13,
COBL, TPPP3, KLF2, TSPAN13, BCAS1, NAP1L2, UBQLN2, PDGFA, GREM1, CRIP2, HSPB8, ATF3, COL14A1, DNASE1L3, ADGRL4, ARG2, IFI44L, SELE, CLU, SCG2, ANXA6, SORBS2, ATP13A3, ADIRF, CHN2,
ISG15, PRDX4, NAP1L1, NID1, HAT1, RAB21, KCNJ16, GRN, PAN2, CYFIP2, DIXDC1, KLKB1, CSGALNACT1, NOTCH2NLA, MT1F, HMG20B, CSGALNACT2, TSPAN8, GPM6A, DUSP5, CNIH1, NR4A2, CD36, SNRPG, ABCA8,
TUBB2A, ENPP1, ARC, RSAD2, CDH2, IFI27, SPATA2L, LXN, ELF5, MPDZ, SKAP2, TCIM, PCK1, PCOLCE2, JMJD1C, CDK17, CLGN, TPD52
